Gene set: Bone Size Height Fractures GSE128641 2
Species: Homo sapiens
Database: Enrichr library RNAseq Automatic GEO Signatures Human
Study: GSE128641
Set type: genes differentially expressed between conditions of a GEO RNA-seq study

Up-regulated or higher (250):
FRMD6, DOK7, CDC42BPG, GATAD2B, DUSP6, PSD2, AP2A1, ETV5, NECTIN4, CCNA1, SPTBN4, LIF, FDXR, MIER3, TADA2A, NMI, SPSB1, ERBB3, CX3CL1, SYNGR3, GDNF, TVP23B, INPP5D, KCNF1, EPHA2,
UAP1L1, MN1, RSPO1, PHF13, KLHL3, EPHB3, RIMBP3C, ATOH8, B3GNT8, WNT6, HELZ2, RASD1, TGFBR3L, TSPAN9, POLH, ZNF385A, ABCF3, INPP5J, DDX60, TANC1, ARHGAP23, ABCG1, ABCA1, SLC45A1, RFLNA,
IL10RA, SUN2, ZNF423, GDF15, FNDC4, LDHD, SLX1B, AP5Z1, C2CD4C, CABYR, CSGALNACT1, ABHD16A, CSPG4, PLEKHO2, IFNLR1, GAS2L1, ZNF469, KLF10, ARHGAP24, CPEB2, ACVR1, TLX3, SESN2, CYP1B1, PHLDA3,
MIGA1, GRM2, DYRK1B, YPEL3, VANGL2, TRPV3, E2F3, NKX2-4, AQP11, NFE2, TBC1D2, MAP3K14, ORMDL3, NUBP1, FAM167A, TNIP2, PRDM9, FLT3, AMER2, RAPGEF2, ZNF180, MAFA, SOBP, ADGRG6, HSPA2,
GABRQ, CCNO, LRRC10B, PER3, ACTA2, HCN4, PNMA8A, ARHGEF16, RAB22A, DNAAF6, TEX2, BCL7B, HR, CD1D, ZNF441, ST6GALNAC6, SP6, PPP1R37, SLC12A7, FCMR, EPDR1, PDIK1L, CBX4, SPRYD3, DRAXIN,
STAT5A, EPHB6, TLE4, SIRT7, PTGER1, ARX, BMERB1, ZFYVE1, MAFG, IRX4, F5, ZNF181, CMTR2, NACAD, CACNA1I, KANK3, CDKN1C, BICDL1, SRPRA, PLEKHG4B, PLCL2, ZBTB18, SUZ12, PXDC1, GATA2,
FAM193A, IGF2, BDKRB2, HCN2, ANLN, ACHE, RGL1, EGR4, SLC35D3, GRM8, PMEPA1, CEP131, RABGAP1, PIP4P1, GLIS2, INTS15, SESN1, EFNB1, LRRC38, ARMC8, FGF8, CFAP90, CPEB1, SQSTM1, RHEBL1,
ETV1, ATG14, IER5L, TCEAL3, TPPP, SHCBP1, NYAP1, KLF13, THSD4, AGO4, DNAJC28, MED26, LRCH4, SPRY4, ZNF517, PWWP2B, INHBB, RECK, MTMR3, FNDC5, PHLDB3, CRTC2, ESAM, BCL11B, SYNM,
TP53INP1, BTG3, FBXW7, SULT4A1, PLXNB3, TMCC2, ANO1, DNAI3, FOSL1, PHTF2, ISCU, APOBEC3H, NLRP1, TMEM179, ADAT3, WDR47, BAX, FOXQ1, TOLLIP, IRF1, ZNF853, NRBP1, PTCHD4, LATS2, VAV3,
GGN, BLNK, CNN1, E2F1, TBCEL, AKAP10, TEF, PDE4A, GRAMD2B, JDP2, DNAJB5, RCOR1, MEX3D, FGD5, DDB2, C8orf48, FLCN, XRCC1, PRDM11, ZNF367, NHLH2, LHX8, RCE1, MB, SP5

Down-regulated or lower (250):
ACSL1, ADAM17, AK2, AKAP11, ALMS1, ANKRD46, API5, ARPP19, ATP6V1A, B4GALT6, BACH1, BMPR2, BNC2, BPNT2, C1GALT1, C6orf120, CACNA2D1, CALM3, CAP1, CAPN7, CASC3, CCDC15, CCDC47, CCND3, CDC7,
CDK19, CDK4, CDR2, CDYL, CELF2, CEP120, CHST11, COPZ1, CREBL2, CS, CTDSP2, CYRIB, DCDC2, DENND6A, DESI2, DFFA, DICER1, DIPK1A, DPY19L1, E2F5, ECE2, EIF3F, ELMOD2, ENPP1, EPHA3,
EPHA7, EPS15, ERI2, ERLIN1, ERLIN2, EXT1, FBXO8, FKTN, FNDC3A, FUZ, GALNT7, GATA6, GCLC, GEMIN5, GLTP, GTF2A1, HACL1, HADH, HAND1, HIF1A, HMGA2, HOXA1, HOXA7, HOXA9, HOXB6,
HOXB7, HOXB8, HOXC8, HOXD8, IDH1, IGF2BP1, IL10RB, INTS14, IPO8, IREB2, ITGA2, ITGAV, KCNQ5, KCNS3, KCTD10, KDELR2, KHDC1, KIAA1191, KIF5B, KLHL8, LAMTOR5, LARP4, LDOC1, LHFPL2, LIN28B,
LIX1L, LONP2, LPAR3, LPCAT3, LRIG3, MAPK3, MCCC2, MGAT4A, MIEF1, MRPL34, MRPS7, MSI2, MTMR12, NCS1, NDUFV3, NEK3, NIPSNAP3A, NR6A1, NRAS, NXPE3, OSBPL11, OSBPL8, OTUD6B, PABPC4, PAK1,
PALD1, PANK2, PBX1, PCTP, PCYOX1L, PDCD4, PDE12, PDE6D, PEX19, PEX5, PFKFB3, PFN2, PHC2, PHF6, PIGA, PIK3C2B, PIP4K2A, PLCH1, PLCXD2, POLR3D, POLR3G, PPP1CC, PRAF2, PRDM4, PRUNE2,
PSMB6, PSME4, PTDSS1, PTPRG, PTTG1IP, QNG1, RAB10, RAB29, RAB31, RAD23B, RASSF3, RAVER2, RCC2, RDH10, RDH11, RLIM, RNF13, ROCK1, RP5-862P8.2, RPP25L, RPS25, RSPRY1, RTL8A, RTL8B, RTL8C,
SAMM50, SARAF, SDCBP, SEC14L1, SEC22C, SEPTIN2, SERINC5, SFXN1, SGPP1, SLC25A20, SLC25A24, SLC27A2, SLC29A1, SLC49A4, SLC4A7, SLC9A6, SMC3, SMIM13, SMU1, SNAP91, SNTB2, SNX12, SNX17, SNX24, SNX4,
SPTSSA, SRP9, SSR1, STMP1, SUDS3, SUV39H1, TAF5L, TBPL1, TENT2, THAP12, TIMM23, TMED8, TMEM131L, TMEM144, TMEM168, TMEM181, TMEM243, TMEM245, TMEM33, TMEM38B, TMEM41A, TMX1, TRAP1, TRERF1, TRIM14,
TRIM2, TRIM27, TRIM69, TRIQK, TRPC3, TSPAN12, TSPYL1, TTLL4, ULBP2, UROS, USP46, VAMP3, VDAC1, XPNPEP3, XPO7, YIPF1, YIPF6, ZC3HAV1L, ZCCHC9, ZDHHC16, ZDHHC21, ZNF385B, ZNF507, ZNF512, ZZZ3
